Organism: Homo sapiens
Source: Harmonizome dataset Tahoe Therapeutics Tahoe 100M Perturbation Atlas
Set type: drug perturbation
Association: gene-drug perturbation associations by differential expression of gene following drug perturbation
Measurement: gene expression by RNA-seq

Increased expression (100):
HSP90AA1, CTNNA2, CENPF, ZNF608, GBE1, IMMP2L, COL5A2, DSCAM, VCL, TTC28, ASPM, CENPE, HNRNPA2B1, CKAP5, MLLT10, UBR5, TOP2A, HNRNPR, PTK2, CTNNA3, TAF15, SMYD3, SFPQ, SIK3, EEF1A1,
CDH18, EXOC4, SRSF4, MACF1, WWOX, NCAPG2, SYNE2, NFIA, RBFOX2, WLS, ASPH, HUWE1, HP1BP3, PITPNC1, ATAD2, PNN, ZNF638, RPL3, DENND1A, MKI67, TRA2A, AGAP1, KIAA1328, HELLS, PRKDC,
JARID2, BPTF, CCSER1, HNRNPC, LRBA, PPP6R3, ENO1, MMS22L, ARID1B, HSP90AB1, KMT2E, CEP192, PCBP2, ATP2A2, SMC1A, RCOR1, ST3GAL3, SRRM2, HELZ, SMG1, HNRNPA1, ANKRD36, DYRK1A, TANC2, PDS5A,
ASCC3, EIF4G3, SMC5, NRDC, CCDC88A, KIF11, RCC1, LPP, ZNF609, NPM1, CEP128, CNOT1, AKAP13, DEK, YLPM1, ZZZ3, PBX3, PHF3, NALF1, PCM1, RRM2, DNAJC5, GSK3B, USP34, WDPCP

Decreased expression (100):
SEMA3D, GAPDH, SLIT2, RAD51B, SOX4, SCD, PTMA, IFI6, RAP1B, TMSB10, RPS6, ZFP36L1, RPLP1, LOC112694756, RPL34, NPAS3, DDX5, CADM2, EGR1, RPL23, RPL12, NR5A2, ACTG1, RPS24, KDM3A,
H1-0, NR2F1, SOX2, APBB2, LDHA, TPI1, RPS5, B2M, SHROOM3, RPL35A, RPL26, ALDH7A1, MYL12A, TPT1, WDR45B, SLF1, CELF2, MYL12B, HSPA5, GJA1, UBE2V1, MCTP1, RPS8, RPS4X, HLA-B,
DNAJC1, RPL36A, RPL32, RIGI, RPS19, RACK1, STAT1, TUBB, RPS28, NAP1L1, GRID2, RPS21, ARB2A, EIF4A1, CASK, RPL27A, GNAS, CAVIN1, MAP3K14, TENM3, RPS11, ZFP64, GNB1, FOXO3, RPLP2,
TMEM41B, RPL8, RPL38, FAM162A, NFE2L2, HMGB1, ZNF544, RPS29, ZFAND3, DPYSL2, RPL28, ZNFX1, RPL18, RBM25, TBC1D32, EFNA5, EIF1, WSB1, ZNF33A, SALL4, RPL30, TOX, DNMBP, GARS1, POLR2A

Gene list: Mitoxantrone (dihydrochloride)_C-33 A
Mitoxantrone (dihydrochloride) perturbation in C-33 A cell line (Tahoe Therapeutics)
